Gene list: BRD-K15108141_gemcitabine_HCC515_6.0_h_0.08_um
Species: Homo sapiens
Database: Harmonizome dataset LINCS L1000 CMAP Signatures of Differentially Expressed Genes for Small Molecules
Set type: small molecule perturbation
Association: gene-small molecule associations by differential expression of gene following small molecule perturbation
Measurement: gene expression by L1000 assay

Increased expression (45):
1060P11.3, ADM, ATF3, BTG2, CA12, CCL5, CCN1, CCN2, CCNL1, CD55, CLCA2, DEPTOR, DLK1, DUSP1, DUSP14, DUSP2, EGR1, EGR3, EIF1, ELP1, FASTKD5, FOSB, HES1, HLA-DQA1, IER2,
IL32, IRF8, JUN, JUNB, LTF, MAFF, NR4A1, NT5DC2, PLAGL1, PMAIP1, PPP1R15A, PRF1, RGS16, SCGB2A2, SERPINB3, TIPARP, TMEM158, TNFSF10, WEE1, ZFP36

Decreased expression (33):
RPS27L, CAV1, ISG15, SST, DKK1, VAT1, PCDH9, RHOQ, IL1R1, ADIRF, ATP5ME, ATIC, ARL6IP1, G3BP1, ABHD2, PLK1, MMD, ACACB, CAV2, MYL9, SPINK1, MT1M, LPL, MT1F, TMEM47,
MT1E, HIGD1A, IFI6, TPBG, FN1, UCHL1, CAST, RDX
